Organism: Homo sapiens
Source: Harmonizome dataset Carcinogenome Chemical Perturbation Carcinogenicity Signatures
Set type: small molecule perturbation
Association: gene-small molecule perturbation associations by differential expression of gene following small molecule perturbation
Measurement: gene expression by L1000 assay

Increased expression (1000):
CINP, FRMPD4, DNAI4, TAAR5, KCNA1, GFRA4, STIMATE, ENTREP2, PRDM12, REM1, INSL5, SRI, THRB, ICAM5, ZNF415, JMJD4, SARM1, CDKL3, CNGA1, APOL5, CELA2B, TRHDE, CLDN8, KRT83, BMP10,
AANAT, ARMCX5-GPRASP2, EMX1, CRYBA4, CABP1, DRD5, CRYBB1, DUSP21, PRKCE, AK5, ASIC2, RSPH14, TP73, PNLIPRP1, DNAH6, PIK3CA, PLP2, MMP27, IAPP, FAM90A1, VPS50, AP4M1, TAS2R1, WNT7A, GPRC5D,
OR1D2, CLDN14, RPS6KA6, RASL10A, VENTX, LMX1B, FSHR, JHY, EGF, KLK15, SLC24A4, SCN3B, RAPGEF4, NRGN, PDE6B, GFM1, PFKM, PLA2G2F, SLC8A2, NMBR, BTBD8, EFNA2, TRPC6, TNFAIP8L2-SCNM1, B3GALT1,
EFNB3, NTSR1, CACNG2, MYO16, RTL8A, PRR15L, SLC2A4, LIN37, TDRKH, DOC2A, UBE2L6, CSRNP3, ZBTB3, TSNAXIP1, PIBF1, OR10J1, HPCAL4, SLC9A3, TAS2R13, RTP4, CHST4, GPR15, SCN2A, KCNJ1, TERT,
AIPL1, CHD6, NPBWR2, CCT8L2, KIAA0319, FGF5, FRMPD1, CNKSR2, IFT56, MOCS1, NXPH4, MRM1, ZNF688, CACNG3, ACVRL1, IQSEC2, HESX1, SLC22A2, HCN4, A4GNT, JPH3, NALF1, TTC23, CAPN9, OR10H3,
TCP10L, DRC11, DNAI1, ATOH1, GCNT4, WNT6, MMP23B, H2AP, PIK3R5, ADCYAP1R1, TACR3, MOB3B, TMEM8B, CLXN, HTR6, SLC17A7, TRIM49D2, CEP15, OR12D3, CHRM5, DNAJC17, GHR, PRDM9, ZNG1A, OTOR,
ZNF250, USP29, NEK11, TLR3, PRKG1, RASAL1, MGAM2, TAS2R3, TYW2, ZFPM2, MC2R, CRYBA2, IL12RB1, ST7L, GJB5, B3GALT5, SURF2, BZW2, SEMA7A, CDH9, PHKG2, BSN, GPR132, KCNJ5, GPR162,
KIF26B, GHRH, GPR75, CLEC5A, CALHM2, POU6F2, AMPD1, ZNF350, GRIN2B, ARHGEF9, MC5R, ANO2, OPRD1, TAB1, GJA5, NPHP1, LDAF1, SPATA17, ARHGEF38, TRPV5, RAB3A, HHLA1, TEF, KIR2DS4, KCNQ3,
MAPK11, OR2J3, INS, OR11A1, HSPB3, IL1RAPL2, SLC5A2, EMILIN2, LBX1, PRAMEF13, TAS2R16, FKBPL, TIMM22, PCLO, LGALS13, PSORS1C1, UPK1A, PDYN, RIMS1, PTPRN, H2BC17, CA7, BRSK2, TBCEL, SPAM1,
DRD1, GHSR, ATP8B3, ZKSCAN4, FUT1, LOC102725023, CAB39L, DGKB, GRM5, HSD17B1, PHEX, SERPINI2, ADAM29, SCN8A, IL23A, OCM2, CDH20, MMP2, GRM7, DLGAP2, GPR176, TMEM223, SSBP2, TRIM49B, DNAH17,
STYK1, RPL39L, ZNF175, ATRNL1, ARHGAP22, TMEM40, ZNF221, KIR3DL1, TRHR, CACNB3, CFAP69, CALCR, MLNR, MYBPH, IMPG1, ADRA2B, GJA9, ACR, CCDC87, BEST2, GPR173, GCG, BFSP2, LRRN2, MTMR10,
RLN2, ARMCX4, FOXH1, GUCY2F, OR1G1, TNNT1, NTNG2, PMFBP1, NYX, HOXC5, CACNA1F, GPR50, PCDHB8, PRMT8, UNC5C, TEX15, NEUROG3, LHX3, SNCB, SIGLEC6, PDE12, CHRM2, SH3TC2, OR3A3, TEX13A,
TRIM13, XDH, STXBP5L, GABRG2, IFNW1, ASCL3, PCDHGA11, IL25, RAB43, NPVF, NKX2-5, MSRA, LDHB, KCNE1, TULP2, PRSS16, CCDC33, PGM5, KCNH1, LFNG, SLC7A4, H2BC3, PAX7, BBS9, AGTR2,
CAMK1G, NFKBIL1, DOC2B, ASIC4, ADAM11, NHERF4, GRPR, APOBR, GPR63, CUBN, SLC12A5, NCR1, PROP1, LINC02854, MYH15, WRNIP1, CDC50B, KISS1, MYO3A, KRTAP2-3, CRELD2, TAGLN3, DNAH3, FSCN2, DOT1L,
TTYH1, GJA3, PLCH2, FEZF2, CAMK1D, NIPSNAP3B, OTUD7B, PPIL6, OR1A2, CAMKV, PEX5L, TAS2R4, H2BC11, ADRA1B, SIGLEC9, VTCN1, LDOC1, SYN2, OR2B2, CHRNB4, HCRTR1, OR3A2, NOX4, ANKRD37, CCDC71,
ZIM2, OR7A10, TLL2, NR5A1, CFAP43, TREH, NHERF2, AJAP1, NPY4R2, NDUFAF5, TAS2R7, CELA3B, PCDHA6, GNG13, RIMBP2, CIAO3, OR2H1, OR2W1, PITPNM3, GABRA4, SLC30A4, IRF6, CRYGB, CELA2A, CLDN7,
B3GALT4, CYSLTR2, ABCA4, KIF24, MRLN, FGF22, CCDC177, MYO15A, KIR2DS2, RXFP3, OR5I1, MAGEC3, HRH2, ANKS1B, SLC1A7, RFX3, GK2, B3GALT2, CCDC169-SOHLH2, CSDC2, HSPA2, SCN10A, PCDHGA9, UGT1A8, GBX2,
CRHR2, NCR3, GHRHR, MOGAT3, ETV2, OR1D4, HROB, NCS1, S1PR5, OPN1MW3, VPS35L, ADAM21, SLITRK2, GABRG3, FOXD3, IL1B, DPF1, MC3R, ZNF35, CDK5, GUCA2B, GIPR, GPRIN1, DNAJC28, KLK1,
IFNA5, PPOX, TFPT, CCL7, NECAB2, CRYM, IFT27, GPR85, AMBN, KCNC4, ADGRB2, OR3A1, GABRA5, NTSR2, CYP17A1, CRYGA, ONECUT1, ATP2B3, TTC22, MYH4, GAGE1, DNAH2, BRS3, LRTM1, MED22,
GRM3, PARD6A, PCDHB1, SLC34A1, NTN1, MS4A2, SLC28A3, KRT32, SPIN2A, THEMIS2, TMPRSS6, CAMK2A, PREX2, PBOV1, BTG4, H2BC15, HDAC9, KCNB2, SEC14L5, CIBAR1, HOXD12, CCDC121, ZNF93, SLC6A5, KCNK13,
HTR1E, EXOC6B, TUSC3, LRFN3, SPATA7, FRMD1, LRRC49, GABRQ, SPATA6L, ZNHIT2, SPON1, HTR3B, FFAR3, FAM246A, PLSCR3, SLC5A4, RAB36, SLC12A1, CD101, PCDHGA1, AVPR2, GPR68, CLPS, ZNF507, OR1E1,
CALY, CACNA1C, DIPK2B, PDHA2, SMIM40, XCR1, ERBB4, CASS4, VGLL1, ZP2, GUCY1B1, DUSP4, AGAP2, UBQLN3, PRH1-TAS2R14, LINC02210-CRHR1, PRKN, CA5B, GRIK4, MILR1, GNA15, ZNF585B, PTPRT, POU3F3, PHF13,
PSG2, BAIAP3, GRIN2A, TPH1, TSKS, KCNMA1, TIGD6, RNF17, ZNF343, SNAPC4, GRIK3, STOML1, KCNJ4, ELOA2, RPRM, ZFP2, RARG, ARL4C, SLC22A14, FOXL1, C5AR2, SCRN3, AMHR2, POU3F4, ACTL6B,
MEF2C, NXPE4, SHC3, TRPC4, HYI, FSD1, ETV3, FAABTP, CXCL2, ADAMTS12, GPR25, LEFTY1, CMKLR1, GLI2, IQSEC3, PRSS50, PGP, GNGT1, BRME1, TFDP2, IFNA16, KHDC1L, DRP2, H4C7, ZNF34,
UGT2A1, RPUSD2, SP4, SIRT4, GPR21, ADAM30, PGBD5, RAD51B, SLC6A9, MSH4, IL22, MS4A12, PYHIN1, SYP, ZNF623, IL12A, ELMO1, AQP8, PAX4, HTR1A, CABP5, TMEM143, APOBEC3G, SPMAP2, INA,
BMP15, KRTAP9-9, FAM135A, SHB, DLGAP1, KIF25, RHBDL1, ALLC, SCN4A, GPR32, AGPAT4, CELA3A, ADCY10, B3GNT4, TEX12, PAOX, PDE6H, PITX3, KRTAP5-3, NME5, FGF23, CD200R1, PTGS2, HTR1B, ZNF214,
RAD21L1, CEP41, USH2A, PTK2B, ZNF215, LIN7B, CTAGE1, FABP6, MROH9, KCNN1, PRKCG, POM121L2, GJB4, PTGIR, GPR37L1, EPHA7, TBX4, PAX1, RIMS3, SPRYD7, ZNF613, COLEC10, TULP1, RFPL1, MORC1,
IFNA1, OR2F1, POLR3C, ANKRD34C, CORT, GNRHR, ADRA1A, COL19A1, PPM1E, TSSK1B, RBPJL, ZNF155, TLN2, ZNF225, GRAMD1C, NMUR1, ADCYAP1, PRLH, PNLIPRP2, TM6SF1, TMEM265, RAB40A, SSTR1, EPHA3, SLC15A3,
ZPBP, SORCS3, ADGRF1, EID1, VN1R1, CABP2, KLK5, ARL15, CHRM4, ADCY2, NEUROD6, CDH8, IL1RAPL1, ZNF132, GSC2, TUBA4B, GRK4, UNC13A, P2RX2, IFT54, PGLYRP4, AKAP5, HTRA1, EFHC2, CTRC,
OAZ3, CASR, TSSK2, GABRA3, CCNP, CDADC1, TSPAN2, MASP1, MEAK7, MLLT1, MCHR1, TSHZ2, MUC2, SSTR2, DRD2, TSPAN12, SLIT3, PDE1B, SSTR4, EDN1, GJA8, NXPH3, KCNQ4, HIGD1B, ZNF287,
DNAI2, CNTNAP3B, PLSCR2, KCNA10, SEPTIN4, WNT2, SIGLEC8, MYF5, POU1F1, INSL6, P2RY4, CLBA1, CHRNA1, ADAMTS8, LYZL6, ZSCAN9, TRIM11, SHANK1, SPOCK3, STARD8, IGFBP3, CAPN11, DENND2A, PKDREJ, OR2F2,
SEPTIN5, PCDHB6, ARMC7, ST8SIA2, HOXB8, RUNDC3A, GNAT1, FGF3, UCP1, TMEM158, PAPOLB, TBXA2R, PTGDR2, CIITA, CYP2A13, SLC25A30, GOLGA6B, LRIT1, PRRG2, MPP2, SCRT1, KCNB1, PPIAL4H, PGK2, OVOL3,
NFATC4, OR2J2, ITGA8, CHRNA4, SARS1, TREML2, GFOD2, KALRN, ZNF141, PRLR, HSFX2, BNC1, ZNF682, IFNA8, CCR3, FGF16, TPSD1, PRSS23, INSRR, RAPGEF3, CACNA1E, KRT24, BCO1, P2RX3, DRC3,
SEC14L4, GH2, NME8, GTPBP10, KLRF1, ADAM18, HTR1D, ZNF500, RPGRIP1L, PACS1, NRDE2, PNMA3, GAD2, BRDT, TRPC5, MMP24, DRD3, SYNGR4, ADTRP, ZNF821, FOXG1, HOMER3, KRT12, DIAPH3, OAZ2,
ABCD2, CDKL5, PAPSS2, MAGEL2, DNAAF8, PAX8, MAP3K7CL, MED25, GLRA3, INHBC, MAGIX, CUZD1, CCDC134, ZNF835, ZNF154, RAVER2, SLC13A1, RBP3, CLCNKB, PYY, AMELX, GML, ZNF254, AKAP6, TSC22D3,
ADAMTS20, OR7E24, PCDHA3, ST3GAL5, OXT, DGKQ, CEBPD, BLNK, LOC124903372, ALX3, ATXN3L, MSI1, OMP, DKK3, CD22, ZNF324B, TAS2R9, RASL11B, GALNT8, TMEM231, CASP10, OR10H2, EXOSC4, ANKRD46, CPTP,
PNLIP, GCM2, G6PC2, OPN1SW, MIMS2, DCC, SPACA1, KCNQ2, SLCO3A1, TRPM2, ZNF780B, PPP1R13B, FN3K, RUSC2, CD300C, CNGB1, ZC3H3, ZNF257, SH2D3C, CDY1, ADAP1, DIRAS2, ZNF816, CPA1, WDR7,
PRND, ARHGEF4, MUC1, PLEKHH3, H1-3, MPIG6B, ZNF234, NEUROG2, ACTL8, FCGR2B, GNGT2, OR2C1, CYSLTR1, TRPC3, ALOXE3, SLC22A13, TLX2, TREX2, SPICE1, TBX6, ARL4D, FSHB, UPK2, ZNF157, NR5A2,
PCDHA9, CCNA1, NTN3, PDE6A, SLC6A12, HAO1, LARP6, TAS2R8, PCDHGA10, TBR1, ZNF85, GPR27, FAAP24, RAB3D, PCDH11X, CYLC2, GABRD, DYNC2H1, RNF25, ZBTB7C, CCIN, MED31, PLA2G1B, GRM6, GUCA1B,
HERC6, ZNF701, PTPRR, CTBP2, PDZD7, CLEC10A, HOXD9, GPR137, TANC2, EPHB1, PEX6, FOXB1, DUSP28, BET1L, ARMCX1, GRM2, PRKAR2B, CHRND, IFT74, CAMK4, ZNF467, NACAD, KCND2, AVPR1A, TAAR2

Decreased expression (1000):
RPS4Y1, APOH, ANXA5, ALDH1A1, RHOB, SLC5A6, GDF15, YTHDF1, SKIC2, HMGA2, APOA2, APOB, AHSG, APOA1, ETFB, ITIH2, CEBPA, AMBP, ANKRD10, CHMP4B, RPS6KA3, OXA1L, S100P, NCOA6, PCBD1,
RSAD1, MAP4K4, APOC1, AGMAT, PYCR1, GPC3, EML4, NCOA4, TXLNA, SEC23A, C5, CLTC, ABCC2, CHPT1, TBP, LYZ, ID2, KIF5B, IST1, RNASE7, MCUR1, SERPINC1, ZDHHC6, TARBP1, APOC3,
ORM1, ASPSCR1, AKIRIN1, GMDS, ATG9A, ACIN1, HDAC1, NFIL3, ANKRD17, IL17RB, RPN2, DDX5, ARGLU1, EHBP1, HLF, MGST2, RAB4A, IGF2R, SUPT16H, STK25, AKT1, MTPAP, HPD, ORM2, SCAND1,
IBTK, TRPC4AP, LBR, RBP4, HACD2, WDR6, PEBP1, ABCE1, NNT, FABP5, PROM1, COL9A3, CASP7, EZH2, PROS1, UBP1, TRAM2, COMMD3-BMI1, VIL1, APOE, FNBP4, MCM3, CSE1L, ODAM, NPR2,
GOLPH3, STX16, CHKA, SERPIND1, PPP2R3C, FKBP3, CD320, SS18L1, RELN, ASCC3, TFB1M, POLR2B, SDR39U1, PRDX1, SESN1, IQGAP2, SIAH2, TIMM13, ABCB6, WDR43, PECR, IPO4, MBNL3, SLC19A2, SLC25A13,
CDK4, VDAC1, SEC31A, A2M, SPOP, FTL, LYSET, SRP54, PUM2, CPB2, CNDP2, NHERF1, SLC7A6, PRPSAP1, SLC35B1, CCNA2, CASC3, SACM1L, YTHDC1, FGG, YTHDF2, IGF2, MTTP, NPIPB5, SSR1,
QDPR, ZNF587, IGFBP1, PTCD3, ZBTB35, SH3BP4, FBXO7, BMS1, UBE4A, COCH, ASXL1, SSUH2, TARS1, SCAF8, PHKB, PABPN1, LRPPRC, RBM6, KRT10, SNX5, TBC1D4, ZMYND11, SPATA20, UCKL1, PIEZO2,
NEDD8, C1GALT1, MAPRE1, CTNNAL1, ZBTB11, MARCHF7, CRLF1, TLE1, FASTKD5, PARP4, ALG8, GALE, ALDH18A1, CRYZ, TRIP12, CD164, SECISBP2, CTSH, FGA, PGC, HNRNPR, PIPOX, HADHB, STAM, GGNBP2,
RPP38, MCM10, ANP32B, YRDC, PSMG1, RBM39, DUS1L, TRIAP1, KIF14, VAT1, TAF11, SACS, BLVRA, TMEM185B, ACY1, SRSF2, ARL5A, ATP1B1, SERPINA7, POLR1A, SEMA3B, LYRM1, PLOD1, RETSAT, POLA1,
RBBP6, ACTG1, RANBP9, NUBPL, PREB, YME1L1, FAM53C, KIF1B, TXNDC5, AFG3L2, DYNC1H1, HDLBP, STAMBP, UQCC1, SEC16A, ATP6V1G1, P4HB, YIF1A, ANAPC1, CSK, ARFGAP1, GRSF1, ZNF518A, RBM15, PDZK1,
RNF220, ESF1, FBF1, SULT1A2, RPL36AL, ASGR1, GID8, PPM1H, GOLGA8A, HNRNPF, DDX3Y, PSMB5, SAA4, ADNP, NEK9, PFAS, KMT5B, BZW1, RBM14-RBM4, MAGED1, UQCR10, LUC7L3, EDF1, SLC39A6, NCBP3,
TENT5A, RTRAF, PARP1, REV3L, CORO1C, HSPD1, WDR12, TPX2, MEX3C, PRMT5, CRY1, SMG8, SRSF6, PNN, GALNT2, FGL1, SOAT1, HEXIM1, GUF1, TM9SF2, NDUFA10, GAA, SLC35D2, ASGR2, MED17,
ADI1, SLC17A9, TIGAR, THAP11, RNMT, JPT1, SLC43A1, ECD, SIRAL2, ISCA1, PPM1D, BICD2, SLC41A3, PLEKHB1, VPS54, GPX3, PLAC8, STOM, KPNA2, EIF1AY, COPB1, GTPBP8, NAE1, LGR4, SLC25A2,
SCML1, CLPX, DSN1, ANKRD40, HADHA, C4BPB, MRPL3, BECN1, SREK1, HSPE1, CEMIP2, CMC2, RBM25, SKIC3, KIAA0232, GCH1, CCT3, SNF8, GPATCH8, SEPTIN2, NEMF, NIPSNAP1, GOLGA6L9, TLCD3A, CNPY2,
CYP27A1, KDM5D, FGB, TTC28, A1CF, CNRIP1, ZCCHC8, RFK, NDRG3, KHDC4, CNNM3, LPGAT1, CYP1A1, RABGGTB, FOXRED2, ABCF3, APPL2, GCSH, CPVL, XPO1, RPS27L, APLP2, HNRNPA2B1, WAPL, ABCG5,
SERINC5, TNFRSF10B, PM20D1, RNASE4, FOXK2, UNKL, FABP1, ZC3H7A, CHUK, ASDURF, DAZAP1, TCERG1, SUMF2, YAP1, RANBP2, SERBP1, FXN, TIA1, CTSA, CCT6A, DONSON, SFPQ, F5, SEC24A, DNAJC9,
KAT7, FRS2, ORC6, MEMO1, CMPK1, EPB41L2, GNPAT, CAPZB, PTBP1, MDN1, SEC61B, BAG2, DNAJC5, ASAH1, IARS1, SLC27A2, PRPF39, TM9SF1, PPP1R8, BLMH, HNRNPDL, TBCA, OTUD3, USP8, COX5A,
ITCH, SPHK1, ERLIN1, BIRC2, BST2, FAM168B, SNX24, TMEM131, YWHAB, TJP2, APOM, DCXR, RPRD2, ATP1A4, TAF1D, SRSF9, DNAJC10, FAM8A1, AKAP8, LOC128125822, LGALS3BP, MSL2, METTL17, ENTPD4, SLC22A3,
TMEM135, CHD1, PCNA, NOLC1, BCLAF1, VCP, RBBP4, MRGBP, SCML2, ZMPSTE24, OSBPL9, IDE, SLC20A1, ANAPC5, DDX46, LRBA, PUM1, RNF114, ACSS3, SNRPD3, SERPINA3, COASY, NISCH, KPNA3, NR0B2,
YTHDF3, DLK1, JARID2, ATAD2B, CDK6, SMCO4, TOR1AIP1, APMAP, CPNE1, PIGG, SMAD2, MTCH2, AGAP4, ZNF556, RBM10, PPID, ZBTB24, NRBF2, ASXL2, PCMTD2, SIGMAR1, ACSL1, PHB1, GALNT1, GMPPA,
CLOCK, PAK1IP1, LCAT, CAPN7, CCNJ, ATP5PD, KIN, SAC3D1, NELFCD, TM9SF3, RPS26, TBCB, TRIM28, NAA35, PLAGL2, BTAF1, NACC2, ATMIN, G3BP2, F7, MXRA8, SLC35H1, PTPRM, LOC112694756, ZMAT3,
RPS13, SMC5, HEATR3, C2CD5, MRPS30, TOP2A, GCNT1, DDB1, DHRS2, GIGYF2, HNRNPK, FLNA, IARS2, TGFBR2, SEC23IP, ATP8B1, STAT3, MUL1, SLC2A8, CFI, CRTC3, DENND5A, DUSP9, NME4, NIP7,
SBNO1, CD99, TMEM123, ARFGEF2, ATP6V0E2, AGFG1, HNRNPD, USP7, SRSF3, THAP12, XPOT, HSP90AA1, HERPUD1, LAMC1, SPTLC1, DVL3, PHYH, XYLT2, RPS27, AAR2, ATP5MC1, TSPAN14, ITIH3, EP300, SMPD4,
PHF10, CARS2, XPNPEP1, HACD1, CEP43, CSTF1, USP1, INPP5A, JMJD1C, APEX1, LCMT2, IP6K2, HSPA5, ETNK1, UTP20, MRPL19, EIF5B, TRIM26, THOC2, EIF4E, LARS1, ADNP2, RAB5IF, LRP5, PPIG,
SERPINF1, GAS2, ASAP1, CIDEB, TERF2IP, WAC, B2M, CCL20, SPTBN1, CHSY1, B4GAT1, CCNL2, RBM4, HEATR1, COQ2, HACD3, DNMT3B, MAP2K3, DMAC2, RETREG3, NCOA3, SUB1, MRPL12, DIP2A, USF2,
NCK2, SOAT2, TMX1, HAUS4, PITRM1, ENOPH1, MTIF2, ATP5F1A, KDM1A, SF3B1, MAP3K4, RPS15A, RIOK2, NRIP1, GOLGA4, RASSF1, ACOT2, PPP6C, MOAP1, TF, PPP2CA, CDPF1, LANCL1, SHCBP1, ANKRD11,
PDSS1, TULP4, DHRS11, TUBG1, MAPK13, MPZL1, MZT2B, PSMD1, RDH14, SLC39A14, PPP1CA, TBC1D8, U2SURP, PRPF8, TYR, CRYL1, NUP98, SORD, NAP1L4, PSMD10, ZNF189, AUH, SF1, NOL8, CCDC6,
ATP7B, S100PBP, TSR1, ATG4B, MSX1, MTR, CTPS1, RBM5, PAXBP1, PSME2, PIK3R4, NDUFB1, UBE4B, EPB41L4B, NPC1L1, SUN2, LAMP2, RALGAPB, MTUS1, LRRFIP1, ADGRA3, ARFGAP2, CPSF6, SRRM1, SRPRB,
SERINC1, LIN7C, TTC38, IGF2BP2, ACSF2, PLIN2, MFHAS1, DGAT1, STAU1, SEPHS2, MAPK6, E2F6, DHX29, PYGL, GNA11, UBB, TESC, SMC6, NPC1, RPS29, MRFAP1L1, MATN3, CEP85, TASOR2, FOXN3,
ABCA5, CEBPZ, AKR1D1, SLIRP, LGR5, AKAP17A, TNS2, SRSF8, DPH2, RBFA, GPX4, GRB14, AGAP1, ZNF281, MTO1, TMEM87A, MBIP, TRAPPC12, PNPO, AXIN1, COLGALT1, TOX3, PSMA3, NUP43, SEMA4D,
PAQR3, NELFA, POTEF, LARP4, TMEM267, MLEC, BCL7B, PCBP4, CLK4, NSMCE4A, UGGT1, MPHOSPH10, UCK2, MARCKSL1, ATP1B3, WDR1, GLG1, MRS2, TSPAN3, WASHC4, ATP5ME, HSD17B7, SUV39H1, NFS1, MED23,
SPG7, AURKA, SULT2A1, MED24, TGFBR3, SHTN1, SMIM10L1, EAPP, UPF3A, DBF4, NT5C, KRR1, FER, CAPRIN1, HPS5, DAD1, UPF2, CTCF, SON, SCRN1, ELAVL1, SRSF10, EIF4B, UQCRC2, AGPAT5,
EIF4A1, CNIH1, SH3D19, GTPBP4, CNOT9, CKAP5, PDZD8, CDK5RAP1, PIK3C2A, RCOR3, POGLUT1, SPAG9, ECHDC1, NDUFS1, TTC31, CEBPG, C3, PRKCZ, RBM28, CLCN5, CCT7, DKK1, COX15, THUMPD1, GPBP1L1,
PDHA1, NUP210, SLC16A6, AKR7A2, HNRNPAB, BRD7, PRP4K, HHEX, ARL6IP1, CCDC93, EIF4G1, LASP1, SYNGR2, UFM1, KHNYN, HELZ, SERPINA10, TPCN1, SLC22A5, ZFR, GK, ZNF512B, COX6B1, EPRS1, RIOX2,
PHACTR2, B4GALT4, HOMER1, GTF2H2C, ENDOG, CCNE1, PAIP1, CH25H, DCPH1, NOP56, AIMP1, ZNF266, SEH1L, COBL, XPO6, SNX6, ACOD1, PIP4K2A, ITPRID2, BRD2, MMD, ZNF24, CIRBP, SUCO, ZDHHC7,
HNRNPH2, MIS12, HMOX1, PPP2R2A, ATP5F1E, SCFD1, PAICS, CDCA4, KDM2A, ADO, ECHS1, SLC25A3, NPY, SAMM50, DLGAP5, DARS1, ACTN4, ZNF593, ACBD3, GTF2H5, SOCS6, COQ10B, IL6ST, H3-3A, PMF1-BGLAP,
SHOC2, PDE3B, EIF1B, ABHD2, MED13L, REV1, PJA2, SLC37A4, DECR2, MAPKAP1, HNRNPU, ASAP3, DAAM1, UBA2, CAPNS1, G3BP1, CXADR, TIMM9, SLC47A1, IKZF5, FAM193A, STK26, TRA2B, NAA15, NSMAF,
TMEM168, HNRNPM, MPC1, MRPL23, CSP2, SGPL1, TOMM6, HNRNPUL1, NUP62, BAZ1A, PROSER1, HSD17B11, INTS3, TSTD2, ZNF672, ATXN7, TIMM10B, USP24, PCYT2, IPO7, PLK1, GSK3B, PCYOX1, RBM38, JTB,
USP36, ISCU, FHIP2B, ASF1A, ARID3A, RPS6KC1, CDR2, SPTAN1, HNRNPA1, HNMT, MRPS7, SLC25A36, BRIX1, DDB2, ABCB4, RPS19, TARDBP, RAI1, SF3A1, DMAC2L, ENTPD6, COMMD3, LONP2, MTARC1, GYG2,
BNIP2, CSTF3, TMEM260, DDHD2, EPM2AIP1, PSME1, XRCC5, RBM7, RSRP1, TENT2, OGFOD1, TGOLN2, UBA1, DGKD, AGPS, TRAPPC8, EIF4A3, FAM169A, NECAB3, ARHGAP12, HAUS2, CTR9, TBX3, PHC2, ANG

Gene list: CRCGN015_HEPG2_48H:M16
cadmium chloride 100.3 um perturbation at 48 h in HEPG2 (Carcinogenome)
